Gene set: CPC014 HCC515 6H-ei-332-10.0
Species: Homo sapiens
Database: Enrichr library LINCS L1000 Chem Pert
Set type: genes differentially expressed after treatment with a drug or compound
Resource: https://clue.io/

Up-regulated or higher (29):
- CYP2A7P1 (cytochrome P450 family 2 subfamily A member 7 pseudogene 1)
- FGFR2 (fibroblast growth factor receptor 2)
- TADA3 (transcriptional adaptor 3)
- KIF20A (kinesin family member 20A)
- ECH1 (enoyl-CoA hydratase 1)
- CLN8 (CLN8 transmembrane ER and ERGIC protein)
- PTK2B (protein tyrosine kinase 2 beta)
- MLLT11 (MLLT11 transcription factor 7 cofactor)
- EYA2 (EYA transcriptional coactivator and phosphatase 2)
- CEP76 (centrosomal protein 76)
- BTN2A2 (butyrophilin subfamily 2 member A2)
- PLCE1 (phospholipase C epsilon 1)
- PMEPA1 (prostate transmembrane protein, androgen induced 1)
- CPNE6 (copine 6)
- RALGDS (ral guanine nucleotide dissociation stimulator)
- IL17RC (interleukin 17 receptor C)
- PBX1 (PBX homeobox 1)
- SCARB1 (scavenger receptor class B member 1)
- COQ8A (coenzyme Q8A)
- ASPH (aspartate beta-hydroxylase)
- PRPF4 (pre-mRNA splicing tri-snRNP complex factor PRPF4)
- CRBN (cereblon)
- CDK10 (cyclin dependent kinase 10)
- ALDH18A1 (aldehyde dehydrogenase 18 family member A1)
- IFNA2 (interferon alpha 2)
- AKR1C3 (aldo-keto reductase family 1 member C3)
- GLO1 (glyoxalase I)
- ATP2B2 (ATPase plasma membrane Ca2+ transporting 2)
- ECEL1 (endothelin converting enzyme like 1)

Down-regulated or lower (52):
- ABHD5 (abhydrolase domain containing 5, lysophosphatidic acid acyltransferase)
- ACKR4 (atypical chemokine receptor 4)
- AFF3 (ALF transcription elongation factor 3)
- AGK (acylglycerol kinase)
- AHCYL2 (adenosylhomocysteinase like 2)
- ALG12 (ALG12 alpha-1,6-mannosyltransferase)
- AP1M2 (adaptor related protein complex 1 subunit mu 2)
- ARHGEF2 (Rho/Rac guanine nucleotide exchange factor 2)
- ASMT (acetylserotonin O-methyltransferase)
- ATG12 (autophagy related 12)
- ATP6V0E2 (ATPase H+ transporting V0 subunit e2)
- ATXN2L (ataxin 2 like)
- B4GALT1 (beta-1,4-galactosyltransferase 1)
- BBIP1 (BBSome interacting protein 1)
- CD27 (CD27 molecule)
- CD55 (CD55 molecule (Cromer blood group))
- CDC14A (cell division cycle 14A)
- CLPP (caseinolytic mitochondrial matrix peptidase proteolytic subunit)
- COCH (cochlin)
- CUL4B (cullin 4B)
- CYSLTR2 (cysteinyl leukotriene receptor 2)
- DGKD (diacylglycerol kinase delta)
- DKFZP434A062 (uncharacterized LOC26102)
- DNAJC6 (DnaJ heat shock protein family (Hsp40) member C6)
- DTX2 (deltex E3 ubiquitin ligase 2)
- DUSP4 (dual specificity phosphatase 4)
- EEF1G (eukaryotic translation elongation factor 1 gamma)
- ELP1 (elongator acetyltransferase complex subunit 1)
- GJB3 (gap junction protein beta 3)
- GNAO1 (G protein subunit alpha o1)
- GRB7 (growth factor receptor bound protein 7)
- HLA-DMA (major histocompatibility complex, class II, DM alpha)
- HOOK2 (hook microtubule tethering protein 2)
- HUS1 (HUS1 checkpoint clamp component)
- IL22RA1 (interleukin 22 receptor subunit alpha 1)
- INHBE (inhibin subunit beta E)
- ISYNA1 (inositol-3-phosphate synthase 1)
- ITGAE (integrin subunit alpha E)
- ITIH4 (inter-alpha-trypsin inhibitor heavy chain 4)
- KLHL27 (kelch like family member 27)
- LINC01565 (long independently transcribed non-coding RNA 1565)
- LRIT1 (leucine rich repeat, Ig-like and transmembrane domains 1)
- MBNL1 (muscleblind like splicing regulator 1)
- NPAS2 (neuronal PAS domain protein 2)
- NRIP3 (nuclear receptor interacting protein 3)
- NTRK2 (neurotrophic receptor tyrosine kinase 2)
- PARP2 (poly(ADP-ribose) polymerase 2)
- POU5F1P4 (POU class 5 homeobox 1 pseudogene 4)
- PPP1R17 (protein phosphatase 1 regulatory subunit 17)
- PTGDR (prostaglandin D2 receptor)
- TFDP1 (transcription factor Dp-1)
- ZNF91 (zinc finger protein 91)
